# Polyacrylamide Matrices Kpa 55 GSE108907 1

Organism: Homo sapiens
Source: Enrichr library RNAseq Automatic GEO Signatures Human
Set type: genes differentially expressed between conditions of a GEO RNA-seq study

Up-regulated or higher (250):
KDM7A, MYB, NOB1, SF3A1, UBQLN1, TSPAN13, GBA1, PREB, EIF3I, CHMP3, UBB, FAM43A, FASTKD3, QKI, GSTT2, MEX3C, PLPBP, EIF4A1, PKM, WASL, GPR3, PPP6C, MARK1, OGFOD1, MIDEAS,
APLP2, JADE2, ATE1, LIN54, SMAD1, MED13L, PARM1, ATF3, HES1, EEF2, TRIR, MTMR4, FOSB, PPP1R15A, ALDH1B1, VEGFA, CTD-2369P2.12, NFIL3, POLD2, NFIX, KLF6, KLF10, BAG3, UBC, FTH1,
PA2G4, SH3BP1, CSDE1, TRIB1, BLTP3B, ATP8A1, PDZK1P1, PTK2, NUCLEOLIN, TUBA1C, ZNF704, BCAT2, DPY19L1, G3BP2, ENOPH1, ZFP36, CARM1, BHLHE40, GDF15, DNAJB1, ZNF609, SUMO3, ULK4P1, CCNA2, PTMA,
ACTB, GDE1, EIF5A, JUNB, H4C15, ZNF689, AREG, WSB2, NET1, PSMC3, ARL2BP, STARD7, SEPHS1, HSPA1B, ZNF275, INSIG1, STAT1, LDHA, MAF1, AP2B1, ARL8B, ARRDC3, GPX1, PLAA, TPM3,
PPT1, STAU1, RP11-717K11.2, IPO5, PIK3R1, SRM, CCNL1, NR1D1, ATRN, GYS1, FOS, NUTF2, LRIG3, BLOC1S5-TXNDC5, ORC1, EFCAB14, AP1S1, SCAMP1, PEX19, GPSM2, BTG2, SCD, SH3BP4, LDLR, AP2M1,
CCND1, C1orf21, KRT8, SPTBN1, XPO7, GORASP2, TPX2, EEF1A2, PMAIP1, ANP32B, RCC2, RAPGEF5, CFL1, CXCL8, DDX3X, MXD1, CRTAP, SPRY4, HNRNPM, NOLC1, RHOB, DUSP6, ATP11B, EGR1, PRMT1,
AP000275.65, SHMT1, NUCKS1, YWHAB, RRM2, SH3PXD2B, SHROOM2, ALAS1, UHMK1, IPO4, SPMIP3, CHMP4B, HNRNPK, CCN2, ANXA5, FOSL2, SSRP1, EGR3, MMP15, FOXN2, TAGLN2, HMGN2, LEF1, KCNS3, ZNF618,
IFITM2, ACACA, CXCL3, MET, YBX1, ALDH5A1, DAZAP2, TMED7, C1orf198, NIPA2, AC004057.1, RSRC1, IPO8, SLC1A4, PTPRK, TIPARP, ZFP91, MAN2B1, PHLDA1, DNASE2, JUN, HMGA1, NR4A2, DUSP5, SH3BGRL2,
XAB2, AC090498.1, LRP8, GLUD1, SLC25A24, NUDT4, GPI, GAPDH, CALR, NRP2, ARL5B, PRRC1, SRD5A3, TUBB4B, GSR, TMEM97, NR1D2, AURKA, GPD2, FOSL1, RAPH1, IER3, PYGB, APP, CCT7,
NR4A1, HBEGF, RGMB, E2F2, MYD88, PHLDA2, FOXA1, MCL1, TUBB, MLEC, RAP2A, KRT18, XRCC5, GXYLT2, RP5-1021I20.4, SH3PXD2A, ALDOA, TEX2, LSM12, GPR21, BBX, FSTL4, RPL4, CKAP4, CSRNP1

Down-regulated or lower (250):
AC010970.2, AC093616.4, AC093838.4, AC112229.1, ACADVL, ADAM8, AFG3L1P, AGAP12P, AHSA2P, AKAP17A, ALS2CL, ANKLE2, ANKRD18A, ANKRD30BL, ANO9, APOL4, ARFRP1, ATAD3B, ATXN3, AXIN2, BICDL2, BPTF, BRD8, C13orf42, C4BPB,
C6orf141, C8orf44, CAPN12, CAPN15, CCDC57, CCDC78, CCNL2, CDK10, CDK5RAP3, CEACAM19, CENATAC, CFAP70, CFLAR, CLCN2, CLK2, COL11A2, COPS5, COPS9, CTD-2192J16.24, CYP2D6, CYTH2, DACT3, DDX12P, DMPK, DOK3,
DOT1L, EFEMP2, EME2, EP400P1, EPHB6, EPHX3, FAAP20, FAM193A, FANCA, FANCL, FAXDC2, FBXL8, FBXW10B, FN1, GABBR1, GABRB3, GABRP, GNRHR2, GOLGA8A, GPT, H1-3, H1-4, H1-5, H2AC11, H2AC14,
H2AC17, H2AC19, H2BC14, H2BC15, H2BC18, H2BC21, H2BC4, H2BC5, H3C2, H3C6, H4C11, H4C14, H4C3, H4C5, HERC2P2, HERC2P9, HHLA1, HLA-V, HMGA2, HOXB3, HOXB4, HYPK, IGFL4, IKBKG, ING5,
JMJD7-PLA2G4B, JRKL, KIFC3, KLC1, KYNU, LENG8, LMTK1, LRIG2, LRRC39, LRRK1, LTBP3, LTO1, LUC7L, LYPD1, MAMDC4, MAN2C1, MAPK15, MEGF6, METRN, MICALL2, MPP3, MPV17L, MROH1, MSH5, MST1R,
MT-CO1, MTRNR2L4, MUC2, MUC5AC, MUC6, N4BP2L2, NKTR, NOTCH3, NPEPPS, NPIPA1, NPIPA7, NPIPB11, NPIPB4, NPIPB5, NRBP2, NSUN5P1, PABPC1L, PCNT, PCSK5, PCSK7, PDLIM2, PGGHG, PHKG2, PILRB, PLCG2,
PLEKHH1, PLLP, PLXNA3, PLXNB1, PNKP, PNPLA7, POLE, POMT1, PPEF2, PPP4R1L, PPP6R2, PRH1-PRR4, PRR22, RBM5, RCOR1, RDH13, RGL3, RP1-34B20.21, RP11-1223D19.5, RP11-206L10.2, RP11-212D19.4, RP11-231C14.4, RP11-392A14.9, RP11-488L18.4, RP11-507K12.1,
RP11-726G1.1, RP11-848G14.5, RP11-927P21.5, RPL31, RPL39L, RRP7BP, RTEL1-TNFRSF6B, RUNDC3A, SELENOW, SEM1, SFI1, SH2D3A, SIGIRR, SLC27A1, SLC34A3, SLC35E3, SLC4A5, SLC67A1, SMAD3, SMG1, SMG1P3, SMG1P5, SMG1P7, SNAPC4, SPDYE16,
SPG7, SPN, SPPL2B, SPRED3, SPSB2, SPTBN5, SRRM2, STAG3L5P, SUGP2, SYNE4, SZT2, TBC1D3L, TEP1, THRB, TINAGL1, TMEM80, TMEM91, TMPRSS11B, TNFSF12-TNFSF13, TOMM7, TPCN1, TPPP, TPTEP1, TRIM66, TRIOBP,
TRPM5, TTLL3, TUBGCP6, URGCP-MRPS24, VARS2, VWA7, WASH5P, WASH6P, WDR74, WDR90, YJEFN3, YPEL1, ZBTB46, ZDHHC11, ZDHHC11B, ZNF107, ZNF154, ZNF195, ZNF26, ZNF276, ZNF354B, ZNF397, ZNF430, ZNF600, ZNF875

Study: GSE108907
